Organism: Homo sapiens
Source: Enrichr library LINCS L1000 Ligand Perturbations
Set type: genes differentially expressed after treatment with a ligand
Resource: https://clue.io/

Up-regulated or higher (157):
ACP5, ADAMTS1, ADORA2B, ALDH1A3, AMD1, ANXA1, ANXA3, APOLD1, AREG, ATF3, AXL, BCL10, BHLHE40, BTG2, CAB39, CCL2, CCN1, CCN2, CD200, CD27, CD52, CD55, CD83, CD9, CDC42EP3,
CDKN1A, CHIC2, CLDN4, CSGALNACT1, CSRP2, CTNNAL1, CXCL13, CXCL8, DDX10, DDX21, DLC1, DNAJB1, DUSP1, DUSP2, DUSP4, DUSP5, DUSP6, EDNRB, EGR1, EGR2, EGR3, EMP1, EPCAM, EPHA2, EREG,
ETS1, ETS2, F2RL1, FABP5, FCMR, FHL1, FHL2, FILIP1L, FOS, FOSB, FOSL1, GADD45A, GAL, GBP1, GDF15, GEM, GLIPR1, GPRC5A, HBEGF, HLA-DQB1, HOXA10, ICAM1, ID4, IER2, IER3,
IFI16, IL7R, INHBA, ISG20, ITGA6, JUN, JUNB, KLF10, KLF4, KLF6, KRT6A, LAMB3, LAMC2, LCK, LEF1, LIF, MAFF, MATN2, MCL1, MIR22HG, MYC, MYL9, NR2F1, NR4A1, NR4A2,
NR4A3, ODC1, PALLD, PDLIM4, PHLDA1, PHLDA2, PITPNC1, PLAT, PLAU, PLAUR, PPP1R15A, PRDX2, PTRH2, RCAN1, RELB, S100A2, S100A6, SERPINB9, SERPINE2, SFN, SGK1, SLC35G2, SOWAHC, SPRY2, ST3GAL5,
STK17A, TAGLN3, TCIM, TFPI2, TGFBI, THBD, THBS1, TIAM1, TIMP3, TIPARP, TLCD3A, TM4SF1, TMEM158, TNC, TNFAIP3, TNFRSF10B, TNFRSF12A, TPM2, TRBC1, TRIB1, TRIB2, TSC22D2, TSPAN7, TSPYL5, TUBB2A,
TUBB6, UPP1, VCL, WWTR1, YRDC, ZFP36, ZYX

Down-regulated or lower (148):
ACSL1, ADA, AFF1, AKAP8, AKR1B10, AKR1C3, ALAD, ALDH1A1, ALDH2, ANXA9, ATP2A3, AZU1, BAD, BCAS1, BLNK, CA12, CD163, CD164, CD177, CDC20, CDC25B, CEBPA, CFB, CFD, CHKA,
CLU, COMT, CP, CPD, CST3, CXCL12, CXCL5, DDAH2, DDHD2, DDIT4, DDX17, DNM1L, EFCAB14, EFHD1, EHMT2, EPHX1, ERBB3, F13A1, FBLN1, FCER1A, FCGBP, FN1, FTH1, FTH1P5, GAGE3,
GALNT10, GAS6, GATA2, GLDC, GLUL, GNA15, GPX3, GRN, GTSE1, HCAR3, HMOX1, HP, HSD17B2, IGL, KAZN, KCNJ2, LAPTM4B, LASP1, LCN2, LGALS4, MAGEA3, MAGEA6, MAGED1, MAP1A, MBOAT7,
MFAP3L, MGST3, MKKS, MTUS1, MUC5B, NCOA2, NDC80, NEAT1, NFATC3, NPEPL1, NPIPA1, NUPR1, OVOL2, P4HB, PBX1, PCNA, PEG10, PEX11A, PHYH, PIK3C2B, PIP4K2B, PKP4, PPL, PPP1R3C, PRKCD,
PROM1, PSRC1, PTPRF, PUF60, PURA, RAB11FIP1, RALGPS1, RARRES1, RBM47, RNASE1, RNASE2, RNASET2, RRBP1, RSRP1, RTN3, RXRA, S100A8, SCGB2A1, SCGB2A2, SELENBP1, SELENOP, SESN1, SHB, SLC26A2, SNX6,
SPINK1, SSX1, STAB1, SULT1A1, SULT1C2, SYBU, SYNE2, TCN1, TDO2, TECR, TF, TM4SF4, TMT1A, TPP1, TRAK2, TSC22D3, TSKU, TSPAN4, TTC39A, TYMS, VSIG4, VTCN1, WFS1

Gene list: TGFA-BT20
